Organism: Mus musculus
Source: Enrichr library RNAseq Automatic GEO Signatures Mouse
Set type: genes differentially expressed between conditions of a GEO RNA-seq study

Up-regulated or higher (250):
Tbc1d32, Ttc39a, Fmnl2, Ecm1, Klra2, Abhd12, Hp, Hmga2, Eif2ak4, Il6ra, Cetn4, Jmjd1c, Syt11, Agap1, Pde7b, Xdh, Cd47, Pgm2l1, Pard3b, Mynn, Itga4, Lpcat4, Gm18186, Spef1, Slc16a10,
Siae, Igip, Dclre1c, Spdl1, Cbfb, Pirb, Zc3h6, Ctla2a, Acbd5, Kcnk13, Zbtb20, Gpr141, Atp10d, Pwwp2b, Anxa9, Plin2, Tm6sf1, Vav3, Glul, Tmem35b, Mpp7, Kcnq3, Cdca7l, Ap1s2, Zfp503,
Dock7, Atp1a3, Adam9, Cav1, Mul1, Tbcc, Slc37a2, Angptl3, Ldhb, Tsc22d1, Dhrs7, Haus1, 2510009E07Rik, Prmt2ip, Cpt1a, Tbl1xr1, Hycc2, Prkar2b, Ccdc34, Rmnd1, Fblim1, Adam8, Gm5884, Slc43a2, Lztfl1,
Asrgl1, Naip5, AI182371, Nus1, Tmem86a, Snx18, Zfp706, Trim45, Wnk1, Nrg4, Tbc1d19, Rims3, Dlgap1, Ube2q2, BC017158, Fbxl2, Serinc5, Csgalnact2, Acot11, Idh2, Sirt1, Tpra1, Senp7, Pianp, Ppp1r12b,
Plekha1, Nedd4l, Sephs2, Ubp1, Phka1, Or51ab3, Hsd17b13, Ophn1, Per2, Gpcpd1, Syne1, C87414, Bcl9, Insr, Fbxl18, Tmx4, Foxred2, Stra6l, Fgd4, Slc25a40, Alox12, Wwp1, Tlr13, Ptprs, Jun,
Taldo1, Tgfbi, Rgl2, Prr11, Avpi1, Eef1akmt2, Rassf2, 4930522L14Rik, Cercam, Ucp2, Vash2, Pla2g7, Ccbe1, Mospd1, F13a1, Cyth3, Man2a1, Mafb, Tmem131l, Zfhx3, Pik3cg, Zfp326, Nme3, Galnt4, Zzef1,
Clec4a1, Nt5c2, Epas1, Slc29a1, Ppa2, Adcy9, Fbxl4, Hells, Cul3, Ola1, Abcd1, Psen2, Dennd4a, Srp54a, RP24-560O24.2, Paqr7, Alox5ap, Dennd4c, Ech1, Cacna1d, Adamtsl4, Eif4e3, Prkacb, Arhgap39, Epb41l2,
Aph1b, Naip6, Ston1, Cnst, Gm9845, Acp6, Gab2, Zscan12, Tmem87b, Arhgap19, Cgnl1, Naip2, Dock10, Gnptab, Ids, Clec4a3, Apobec1, Stab1, Cd24a, Dync2h1, Cd109, Braf, Nav2, Ms4a7, Fos,
Slc25a51, Synj1, Ddi2, B3gnt8, Ldlrad3, Prg4, H6pd, Spry2, Aldh9a1, Klf13, Alg6, Prkaa1, Pabir2, Pde2a, Slc25a20, Ifngr1, Cant1, Hdgfl3, Eci2, Sgms1, Gpld1, Scarb2, Hal, Ms4a4a, Cd300a,
Daglb, Gm10097, Nav1, Mtss1, Cd93, Retreg1, Itpkb, Slc12a9, Mbnl3, Rbl2, Ugt3a1, Slc7a11, Supt3, Myo18b, Gsto1, Tgfbr2, Syt2, Trim29, Fn3krp, Timp2, Prkdc, Prkch, Suclg2, Kif13a, Sbk2

Down-regulated or lower (250):
Il12b, Mterf1a, Nol12, Sh3bp5, Snrnp35, Il10ra, E2f5, Gm9531, Psmd7, Mllt6, Mier2, Mbd3, Mcf2l, Zkscan17, Slc7a2, Junb, Map2k3, Rnf180, Rasal3, Dynlt1-ps1, Adm, Rffl, Josd1, Zfp319, Srgn,
Sdcbp, Pttg1ip, Slc8a1, Slc15a3, Llph, Syne2, Hmgcr, Gm2223, Ca2, Zfp653, F3, Rybp, St6galnac4, Josd2, Slc4a2, B4galt7, Zfp558, Slc20a1, Tuba1b, Ptbp1, Plaur, Slc7a6os, Rpl35rt, Insig1, Mesp2,
Plk2, Myo1e, Rassf4, Flii, Itgax, Pim1, Rpl19, Ece1, Cmtm6, Nap1l1, Slc25a32, Otud7b, Eml4, Mettl25, Tomm40, Ccl2, Nrp2, Cish, Olr1, Ikzf2, Inhba, Ppfibp2, Mylip, Dcaf1, Sp2,
Hvcn1, Bcl6b, Frmd6, Alpk2, Sema4c, Dedd, Ilf3, Syt7, Bcl2a1d, Ran, Dusp18, Usp31, Gm4724, Ppme1, IL1F9, Cavin1, Cmklr1, Timm17b, GM10722, Mid1, Socs1, Jpt1, Txnl4a, Rab43, Qng1,
Dennd3, Ldlr, Il1b, Lrpap1, Ripor1, Aldh1a2, Rps20, Dcstamp, Slc28a2, Src, Tmem132a, Dnmt3a, Ppef2, GM21738, Fermt2, Arf5, Ralgds, Tjp1, Vps37b, Uba1, Cbx1, Pi4ka, Socs3, Il12a, Ndufaf6,
Zyx, Vnn3, F8, Gm10797, Ccdc124, Scimp, Dennd2b, Tnfrsf26, Il6, Clip2, Stim2, Trappc11, Il1a, Batf3, Cemip2, Id3, Ipo5, Pi4k2a, Maff, Fabp5, Rps6ka2, Snx25, Stk40, Pilra, Upp1,
Lrrc32, Cxcl2, Snd1, Txndc15, Rps18-ps6, Ube2o, Cyp51, Chst11, Arg2, Psd, Tor3a, Hivep3, Fcgr3, Cyp26b1, Ptgs2, Dusp16, Mark4, Gatad2a, Ass1, Procr, Tor1aip1, Mcoln2, Rpl7a, Sting1, Vcp,
Atp1b3, Pxylp1, Tdg, Tnf, Ier3, Ahr, Il4ra, Wfs1, Pros1, Nsrp1, Tubb5, Nherf1, Ado, Bcr, Mapkapk2, Acp5, Trio, Snip1, Egr2, Rhbdf2, Casp7, Pabpc4, Git1, Il11ra1, Furin,
Ccl7, Cyria, Zcchc2, Ca13, Ccl17, Irf4, Sgsm3, Maged1, Bcor, Ebf1, Clcn4, Pilrb1, Trir, Tuba1a, Hbegf, Osmr, Ccl22, Ch25h, Nfkb2, Ntng2, Niban2, Hdc, Pde11a, Gm29609, Klhdc4,
Stat5a, Timp1, Agap3, Ppp1r11, Cgas, Arln, Pdpn, Fdft1, Nfkb1, Kdm6b, Csf3, Rabl3, Lifr, Tmem202, Cdr2, Tmtc2, Acot9, Pih1d1, Tubb4b, Csf3r, Plbd1, Ppat, Mrm3, Gfpt2, Cyth4

Gene list: Lps-Stimulated Bacterially Fatty Acid GSE125930 1
Study: GSE125930
